# Senicapoc

Organism: Homo sapiens
Source: Enrichr library Proteomics Drug Atlas 2023
Set type: proteins whose abundance changes after treatment with a compound
Resource: https://www.nature.com/articles/s41587-022-01539-0

Up-regulated or higher (142):
CRIP2, ATG2A, CEP128, GDE1, NKAPD1, MT1X, PHF21A, BHLHA15, EEPD1, MPZL2, TROAP, PEX5, PHACTR2, THAP11, LTO1, PRRX2, SYTL4, RNF8, ANKRD13B, MARF1, MAFF, KLF5, AKTIP, RPGRIP1L, PMS1,
LIMA1, CCDC73, MIIP, SHROOM1, MT1E, PPP1R3D, TCF7L2, ZIC5, LIX1L, ICAM5, ZNF827, TBC1D31, SH2D3A, PTK2B, MRPL30, OSMR, PCDH1, MT2A, HOXB4, RBMS2, PHLDB3, MRNIP, CHST7, TULP3, FKBP7,
JMJD8, DNAJB5, PRKRIP1, TCF7, BTBD3, AIF1L, OPHN1, ARHGEF17, FAM241B, SAMD12, F2RL1, TNFRSF12A, CLUH, HMGCR, SSH2, KAT14, CHPF2, RIOK3, LTBP3, IFT140, LIPA, VSIR, RAB27A, ZNF414, NDUFA7,
ANAPC11, ADAT3, ENO1, EXT1, ZNF616, ESAM, CAPN15, FCHSD1, ATP2C2, LYSMD3, RBPJL, EHD3, FURIN, DNM1L, ABCF1, TNS1, PTPRU, RHOBTB3, H1-0, SAYSD1, ABITRAM, NEBL, CRLF1, SH3D19, TTC7A,
SLC38A2, NCKAP1L, ZNF48, PTTG1IP, GALNT6, PEAK1, ABHD18, LMOD1, NMU, EIF3C, RNF7, ABCA7, CBFA2T2, KGD4, SLC17A5, EMP3, IGFN1, VAMP4, TPPP, CD40, DONSON, LRP6, ZSWIM8, FADS3, GKAP1,
CSNK1G3, RAMAC, CALU, ITPKB, MZT2B, CRBN, PIAS3, CRIPT, GLCCI1, TCP11L1, HMBOX1, SRRD, TSPOAP1, B3GALNT2, PAXIP1, ZFAND6, TTC8

Down-regulated or lower (147):
- ADIRF (adipogenesis regulatory factor)
- ALS2CL (ALS2 C-terminal like)
- AMD1 (adenosylmethionine decarboxylase 1)
- ARL2BP (ARF like GTPase 2 binding protein)
- ASH1L (ASH1 like histone lysine methyltransferase)
- ATP5PF (ATP synthase peripheral stalk subunit F6)
- ATP6V1F (ATPase H+ transporting V1 subunit F)
- B4GAT1 (beta-1,4-glucuronyltransferase 1)
- BCAS2 (BCAS2 pre-mRNA processing factor)
- BRK1 (BRICK1 subunit of SCAR/WAVE actin nucleating complex)
- CCDC71 (coiled-coil domain containing 71)
- CCPG1 (cell cycle progression 1)
- CD99 (CD99 molecule (Xg blood group))
- CEP83 (centrosomal protein 83)
- CEP89 (centrosomal protein 89)
- CFAP97 (cilia and flagella associated protein 97)
- CLTA (clathrin light chain A)
- CLTB (clathrin light chain B)
- CLTCL1 (clathrin heavy chain like 1)
- CNTRL (centriolin)
- COMMD3 (COMM domain containing 3)
- CPNE5 (copine 5)
- CSGALNACT2 (chondroitin sulfate N-acetylgalactosaminyltransferase 2)
- CSTF2 (cleavage stimulation factor subunit 2)
- CUTA (cutA divalent cation tolerance homolog)
- DBI (diazepam binding inhibitor, acyl-CoA binding protein)
- DCTPP1 (dCTP pyrophosphatase 1)
- DGKH (diacylglycerol kinase eta)
- DOHH (deoxyhypusine hydroxylase)
- EEF2KMT (eukaryotic elongation factor 2 lysine methyltransferase)
- EGR1 (early growth response 1)
- ELAC1 (elaC ribonuclease Z 1)
- ENTR1 (endosome associated trafficking regulator 1)
- ERH (ERH mRNA splicing and mitosis factor)
- ETV3 (ETS variant transcription factor 3)
- FAM171A2 (family with sequence similarity 171 member A2)
- FAT3 (FAT atypical cadherin 3)
- FBXO44 (F-box protein 44)
- FXN (frataxin)
- FYRD1 (FYRN and FYRC domains INO80 complex interactor 1)
- GALNT14 (polypeptide N-acetylgalactosaminyltransferase 14)
- GCSH (glycine cleavage system protein H)
- GGPS1 (geranylgeranyl diphosphate synthase 1)
- GLRX (glutaredoxin)
- GON7 (GON7 subunit of KEOPS complex)
- GRAMD1A (GRAM domain containing 1A)
- HEBP2 (heme binding protein 2)
- HPCAL4 (hippocalcin like 4)
- HYPK (huntingtin interacting protein K)
- IRAK1 (interleukin 1 receptor associated kinase 1)
- KANK3 (KN motif and ankyrin repeat domains 3)
- KIZ (kizuna centrosomal protein)
- KMT5B (lysine methyltransferase 5B)
- LANCL3 (LanC like family member 3)
- LATS2 (large tumor suppressor kinase 2)
- LGALS1 (galectin 1)
- LGALS3 (galectin 3)
- LIMCH1 (LIM and calponin homology domains 1)
- LIPH (lipase H)
- LSM1 (LSM1 homolog, mRNA degradation associated)
- LYPLA2 (lysophospholipase 2)
- LYSMD1 (LysM domain containing 1)
- MAP3K5 (mitogen-activated protein kinase kinase kinase 5)
- MAST3 (microtubule associated serine/threonine kinase 3)
- MCFD2 (multiple coagulation factor deficiency 2, ER cargo receptor complex subunit)
- MCOLN1 (mucolipin TRP cation channel 1)
- MDP1 (magnesium dependent phosphatase 1)
- MED22 (mediator complex subunit 22)
- MEST (mesoderm specific transcript)
- MIB2 (MIB E3 ubiquitin protein ligase 2)
- MIMS2 (mitochondrial inner membrane structural 2)
- MINDY4 (MINDY lysine 48 deubiquitinase 4)
- MR1 (major histocompatibility complex, class I-related)
- MRPL12 (mitochondrial ribosomal protein L12)
- MRPL50 (mitochondrial ribosomal protein L50)
- MXRA7 (matrix remodeling associated 7)
- MYL6 (myosin light chain 6)
- NALCN (sodium leak channel, non-selective)
- NDFIP1 (Nedd4 family interacting protein 1)
- NECTIN1 (nectin cell adhesion molecule 1)
- NENF (neudesin neurotrophic factor)
- NFIX (nuclear factor I X)
- NFKBIE (NFKB inhibitor epsilon)
- NME6 (NME/NM23 nucleoside diphosphate kinase 6)
- NUCB1 (nucleobindin 1)
- NUTF2 (nuclear transport factor 2)
- PCBD1 (pterin-4 alpha-carbinolamine dehydratase 1)
- PCNX1 (pecanex 1)
- PDE4B (phosphodiesterase 4B)
- PFDN1 (prefoldin subunit 1)
- PFDN5 (prefoldin subunit 5)
- PGGHG (protein-glucosylgalactosylhydroxylysine glucosidase)
- PGLS (6-phosphogluconolactonase)
- PIP (prolactin induced protein)
- PITX1 (paired like homeodomain 1)
- PKHD1 (PKHD1 ciliary IPT domain containing fibrocystin/polyductin)
- PLEKHF1 (pleckstrin homology and FYVE domain containing 1)
- PTPRD (protein tyrosine phosphatase receptor type D)
- RAB17 (RAB17, member RAS oncogene family)
- RAPGEF5 (Rap guanine nucleotide exchange factor 5)
- RESF1 (retroelement silencing factor 1)
- REX1BD (required for excision 1-B domain containing)
- RIDA (reactive intermediate imine deaminase A)
- RIN3 (Ras and Rab interactor 3)
- RMND5B (required for meiotic nuclear division 5 homolog B)
- RPE (ribulose-5-phosphate-3-epimerase)
- RPLP1 (ribosomal protein lateral stalk subunit P1)
- RPP25 (ribonuclease P/MRP subunit p25)
- RTRAF (RNA transcription, translation and transport factor)
- S100A14 (S100 calcium binding protein A14)
- S100A6 (S100 calcium binding protein A6)
- SERINC1 (serine incorporator 1)
- SMYD2 (SET and MYND domain containing 2)
- SNCA (synuclein alpha)
- SPIRE1 (spire type actin nucleation factor 1)
- SRI (sorcin)
- ST6GALNAC4 (ST6 N-acetylgalactosaminide alpha-2,6-sialyltransferase 4)
- STARD10 (StAR related lipid transfer domain containing 10)
- STK36 (serine/threonine kinase 36)
- SYNE1 (spectrin repeat containing nuclear envelope protein 1)
- TAF9B (TATA-box binding protein associated factor 9b)
- TBC1D12 (TBC1 domain family member 12)
- TENM2 (teneurin transmembrane protein 2)
- TEX15 (testis expressed 15, meiosis and synapsis associated)
- TIMCC (TIM double twin CX3C motif chaperone)
- TIMM9 (translocase of inner mitochondrial membrane 9)
- TMEM177 (transmembrane protein 177)
- TMEM98 (transmembrane protein 98)
- TMSB10 (thymosin beta 10)
- TNFRSF21 (TNF receptor superfamily member 21)
- TNNC2 (troponin C2, fast skeletal type)
- TOMM5 (translocase of outer mitochondrial membrane 5)
- TRIM7 (tripartite motif containing 7)
- UBQLN2 (ubiquilin 2)
- UNC80 (unc-80 subunit of NALCN channel complex)
- UQCRH (ubiquinol-cytochrome c reductase hinge protein)
- USP20 (ubiquitin specific peptidase 20)
- VWDE (von Willebrand factor D and EGF domains)
- XTBD1 (XRN2 binding domain containing 1)
- ZBED4 (zinc finger BED-type containing 4)
- ZBTB43 (zinc finger and BTB domain containing 43)
- ZFP36L2 (ZFP36 like 2 zinc finger CCCH-type)
- ZFP62 (ZFP62 zinc finger protein)
- ZNF319 (zinc finger protein 319)
- ZNF639 (zinc finger protein 639)
- ZNRD2 (zinc ribbon domain containing 2)
- ZRANB1 (zinc finger RANBP2-type containing 1)
